Organism: Rattus norvegicus
Source: Enrichr library DrugMatrix
Set type: genes differentially expressed in rat or human cells and tissues after a compound
Resource: https://ntp.niehs.nih.gov/drugmatrix/

Up-regulated or higher (320):
Aadac, Abat, Abca8a, Abhd8, Abi1, Acadm, Acyp1, Adi1, Adora3, Adra2b, Adtrp, Agxt2, Ahcy, Aif1, Akr1c14, Alad, Alas2, Amacr, Ang, Anp32a, Anpep, Apcs, Apoa1, Apoa2, Apoa5,
Apoc1, Araf, Arf5, Asgr2, Tat, Atp5f1d, Atp5mc1, Atp5mc2, Atp5pb, Atp5po, Atp6v1f, Atp6v1h, Baat, Babam2, Bcap31, Bcas2, Bckdhb, Bet1, Bsg, C18h18orf32, C1h11orf98, C1qa, C1qb, C1qc, C4bpa,
C4bpb, C5h1orf210, C5l1, Ca5a, Calm2, Capn15, Cbr4, Ccl6, Cd1d1, Cd63, Cd74, Cdh17, Cdo1, Ceacam3, Cela1, Cept1, Cert1, Ces1c, Ces1e, Cfi, Chst10, Churc1, Cib2, Clcn1, Cldn3,
Clec4f, Cmpk1, Cnpy3, Col18a1, Cox14, Cox18, Cox5a, Cox7b, Cp, Cpq, Cpt1a, Crem, Crym, Cstb, Ctsc, Ctsh, Ctss, Cxcl1, Cxcl9, Cyp2a2, Cyp2c11, Cyp2c22, Cyp2e1, Dao, Dcxr,
Dgat2, Dhrs7, Dmgdh, Dnajb9, Dnase1l3, Dram2, Dusp11, Ebpl, Echdc2, Echs1, Eef1b2, Eif4e2, Emc3, Enpp2, Ethe1, Faap24, Fabp7, Fam111a, Farsb, Fbp1, Fcgrt, Fcna, Fgb, Fh, Fkbp1a,
Fmo1, Fmo5, Gadd45gip1, Gamt, Gch1, Gchfr, Gckr, Gjb1, Gls2, Glul, Glyatl2, Gnmt, Grn, Grpel1, Gsta2, Gtf2b, Hadh, Hadhb, Hao2, Herpud1, Hexa, Hibadh, Higd2a, Hp, Hsd17b2,
Hspa8, Ibsp, Icam1, Idh3g, Inhbe, Irf1, Isca2, Itih3, Itih4, Jtb, Khk, Klf15, Klkb1, Kmt2b, Kynu, Lamp1, Lamtor1, Ldha, LOC100910973, Lrp11, Lrpprc, Mag, Maob, Map2k5, Masp2,
Mbl1, Mcee, Mgat3, Mgst1, Mmp2, Mpc1, Mpst, Mrpl16, Mrpl28, Mrpl43, Mrps23, Mrps35, Mrps5, Msrb1, Mtch2, Nae1, Naxd, Ndufb8, Nedd8, Nipsnap1, Nit2, Nlgn2, Npc2, Nptxr, Nr0b2,
Orm1, Oxa1l, Pacsin3, Papss2, Pbld1, Pccb, Pck1, Pfdn1, Pfdn5, Pgls, Pgrmc1, Phpt1, Pigr, Pigu, Plac8, Plg, Pold4, Polr2g, Pop5, Popdc2, Ppdpf, Ppif, Ppp1ca, Ppp1cb, Prdx1,
Prdx2, Prph, Psma2, Psma6, Psmb10, Psmb7, Psmb9, Psmc1, Psmd6, Psmd9, Psme1, Pttg1ip, Puf60, Rab38, Rack1, Ran, Rbp1, Rcl1, Rdh5, Rdh7, RGD1564906, RGD1565889, Rmnd5a, Rnaset2, Rnd2,
Rpl10, Rps10, Rps17, S100a4, Sar1b, Scn4a, Scp2, Sds, Sec11a, Sec22b, Selenbp1, Selenow, Serpina10, Serpina11, Serpind1, Serping1, Sert1, Shmt2, Slc22a1, Slc22a7, Slc25a3, Slc27a2, Slc2a2, Slc66a2, Slc6a13,
Slc7a9, Slco1a1, Smad5, Smagp, Sod1, Sorbs2, Srrm2, Stat3, Stmp1, SULT1C1, Sult1e1, Sult2a1, Tacr1, Tarbp2, Tbca, Timm8a1, Tmed2, Tmem126a, Tmem14c, Tmem256, Tmub1, Tpp1, Tram1, Trir, Tsc22d1,
Tspan12, Ttc1, Txn1, Txndc15, Tyrobp, Ube2l6, Ubl4a, Ugt2b15, Upb1, Urah, Urod, Usp18, Usp5, Uxt, Vamp4, Vkorc1, Vmp1, Vps29, Ywhah, Zfyve21

Down-regulated or lower (280):
Abcb11 Acaa1b Acaa2 Acad8 Acads Acat1 Acly Acox2 Acp2 Acsl1 Acsl4 Acsm2 Acss2 Adamtsl4 Adh4 Adipor2 Adra1b Auh Akr1a1 Akr1d1 Akr7a3 Alb Aldh3a2 Aldh6a1 Amfr
Ammecr1l Anapc2 Aox1 Apoe As3mt Asic3 Atp5f1a Atp5mc3 Atp6ap2 Avpr1a Azgp1 Bach1 Bkgd C17h6orf62-ps1 C2 C3 C9 Ca3 Canx Cavin3 Ccdc47 Ccng1 Cd14 Cd302 Cdc50a
Cdh1 Cdv3l1 Chmp5 Cideb Cisd1 Clpx Cmbl Cmc1 Comt Copb2 Cops9 Cpb2 Cpn1 Creg1 Cth Cxxc5 Cyb5a Cyp1a2 Cyp2c6 Cyp2f4 Cyp3a18 Cyp3a23-3a1 Cyp4f6 Cyp51 Ddc
Desi2 Uox Dpys Dusp2 Dusp3 Dynlt3 Ece1 Eci3 Eif4g2 Eif5 Emc6 Enpp3 Ephx1 Erlin1 Esd Etf1 Etfb F10 Fabp1 Fads1 Fam162a Fasn Fbxo9 Fbxw5 Fetub
Fez2 Ftcd Fth1 Fundc1 G0s2 G6pc1 Gabarap Gars1 Gbe1 Gc Gck Gclc Gda Grhpr Gstm1 Gsta3 Haao Hacl1 Hmga2 Hmgn1 Hnrnpm Hrg HSD3B Hspa5 Idi1 Immt
Insig2 Irf2bpl Itpa Katnbl1 Kcna2 Kdelr2 Klf9 Lage3 Laptm4b Lcat Ldhal1 Lipc Lman1 Ltap1 Lypla1 Manba Manf Mif Mogs Mpnd Msmo1 Mst1 Mtarc1 Mvd Mvk
Mxd4 Myd88 Ndufa3 Ndufa5 Ndufb7 Ndufv2 Nedd4 Net1 Nfatc4 Nfib Nipsnap3a Nomo1 Nsun2 Nupr1 Ola1 Optn Os9 Osbpl9 Osgin1 P4hb Pacc1 Pah Pcbp1 Pdia3 Pdia4
Pdpk1 Pecr Peli1 Pemt Pex13 Pgam1 Pgap6 Pitpnb Plpp3 Pmpca Pmvk Pon1 Ppp1r3c Prelid1 Prkd3 Prodh2 Psmb3 Pts Pxmp2 Pyroxd2 Qki Rai14 Rarres2 Rbm25l1 Rbm8a
Reep6 Reln Retsat RGD1309362 RGD1561181 RGD1565157 Rida Rnf10 Rpl10a Rpl12 Rpl23 Rpl39 Rpl6 Rps15 Rps19 Rps6 Rps8 Rpsa Rrp7a RT1-Da Sap18 Sars1 Sc5d Sdc2 Sec63
Selenoi Selenop Serpina3c Serpina3m Serpina3n Shfl Slc25a30 Slc38a2 Slco2b1 Slpi Smim14 Sorbs1 Sparc Spcs3 Sptbn1 Sqor Ssr2 Ssr3 St3gal6 Stac3 Stap2 Stard10 Sumo3 Sypl1 Tfrc
Tm9sf2 Tmed10 Tmed7 Tmed9 Tmem176a Tmem205 Tnfsf12 Tpt1 Tsen34 Tsku Tst Ttn Tubb4b Ube2f Ubl3 Ubqln1 Ugdh Ugp2 Unc5a Uqcrc2 Uqcrh Use1 Uso1 Vdac3 Vps51
Vtn Wfdc2 Ybx1 Zfp36l1

Set: Ethylene Glycol-352 mg/kg in Water-Rat-Liver-1d
